ronidazole
Homo sapiens, Harmonizome dataset LINCS L1000 CMAP Chemical Perturbation Consensus Signatures

Set type: small molecule perturbation
Association: gene-small molecule associations by differential expression of gene following small molecule perturbation
Measurement: gene expression by L1000 assay

Increased expression (5):
NFATC3, SLC15A2, RALGPS1, UBA5, GRHL2

Decreased expression (5):
RBM34, CDC25B, MFGE8, FAM114A2, TBCE
